Perturbed factor: FOXO1 (DataSet_03_096)
Organism: Homo sapiens
Source: KnockTF
Method: differential expression after knockdown or knockout of a transcription factor or cofactor; direction is not given

Most changed genes, in the source's order (500):
CXCR4, IL33, S1PR4, IGDCC3, TENM2, ESM1, STAB2, CA2, GJA4, AFAP1L2, HLX, COL13A1, SBSPON, CLEC1B, AREG, FLRT3, BIN2, HRH4, NTN1, KCND2, CCL23, FBLN2, CGA, FZD10, SCNN1G,
SRGAP3, NR4A3, FST, PLVAP, SSTR5, PRDM1, OLFML2A, MRAP2, BTBD16, ANO4, CYTL1, LBX1-AS1, TINCR, PI15, SPTA1, ITGA8, PLEKHA6, CDS1, PGM5-AS1, ANGPT2, RAMP3, P2RY1, HTR2B, SLC7A11, GJB5,
POSTN, SNCAIP, SULF1, DUXA, CXorf66, OTUD7A, LHX6, GJB3, GZMA, IGFBP5, HTRA1, CLSPN, FAM197Y2, FGF14, NOD2, ZDHHC15, SPOCK1, CH25H, PDGFRA, RASSF10, UGT3A2, JAKMIP1, GPR183, PAPOLB, SPRR2B,
KCNJ2, SLC7A7, CRACD, SNORD113-6, G0S2, ADH1B, OTOL1, SCUBE3, CLEC4M, ADGRA1, OR1E1, TCF21, LOC100129427, SHOX2, MYRIP, TMEM156, BAIAP3, CAMK2N1, OR4B1, IFNA2, CA9, RIMS1, OR7C1, SAXO1, OR10K1,
NHS, FOXO1, ABCA4, MOXD1, NXPH3, KIF6, IRX3, CDH11, ITGB3, HAPLN3, CD14, SNORD114-8, SCARNA9, AGR3, SULT1B1, LINC00589, RGCC, CGNL1, LOC646999, RTP1, GATM, TMEM47, PTGS1, HPN, GDA,
AMIGO2, KCNIP1, CLRN3, ACP5, LINC01559, EPHB1, PKHD1L1, SEMA3D, MPPED2, XAGE5, ARHGEF16, MSMB, MSR1, UBR3, AQP10, TSPAN19, FRZB, MTRNR2L5, LSR, ABI3BP, LGR4, CCDC74B, SCARNA17, ADAD1, DPF3,
GPR68, TBC1D21, FBXO32, CASQ2, RND1, LOC283299, MAGED4B, BGN, NRG3, GKN1, GATA6, GLT8D2, SLPI, COL5A2, LENEP, LOC152225, ZFAT-AS1, ALOX5AP, BANF2, ECEL1P2, TFPI2, SMO, SYT7, PRSS50, SYNPR,
SORBS1, THEM5, LOC285548, DMRT3, CPXM2, AP3B2, DNAI4, NINJ2, APOE, GLCE, SSPN, GALNT15, NLRP14, RASD1, HS3ST1, PRSS12, DGKD, CNGA2, TMEM100, CCDC80, MAFB, MT1F, ELMOD1, TNFSF18, ZNF541,
CRISP1, CCDC102B, REN, LOC285205, NPNT, COL4A4, SLC2A12, ZNF641, KCNE3, SGCB, RCAN2, OR6V1, SPATA22, DEFB112, SAMD13, EPHB2, TMC8, MIR503HG, CMA1, LOC440335, ACKR4, ATP6V1G3, COLEC11, ANGPTL2, POTED,
BRIP1, LMTK3, PTPRD, FAM74A1, LIPG, CDY2A, VEGFC, CPNE5, OR8H3, BSPH1, SLC44A5, TMEM92, SEMA5B, SATB2, KLC3, ADRA1B, C4BPB, MMP10, GOLT1A, CCL2, CD209, SPTBN5, SERPINB3, RCSD1, PITX2,
CRTAC1, CXCL12, RRM2, COCH, PCDHGB6, FAR2P1, MCM10, ZNF853, LAMP5, CNKSR1, ABCD2, ENTHD1, PDE5A, ETV1, LOC100144597, TEKT5, EPYC, GDF3, MT1G, ARL15, NALF2, COLEC12, SLC47A1, DCBLD2, CXCL11,
HBE1, OR1L8, SLC26A7, KCNS3, MST1R, SLCO2B1, AVPR2, ACTRT1, KCNK1, APOD, LRRC4, RAB42, E2F2, PCYOX1, IRF8, CCL21, RAB17, CPN2, CCL14, SLC24A3, CA4, CPEB1, PMCH, ZP2, LILRB1,
ALPK2, FOXS1, PPM1L, IL2RA, PLAC8, SLC31A1, SPATA6, CENPM, GAB1, SOX5, CLEC10A, TK1, OR5T1, HAND2-AS1, PGM5, RELL1, PLXDC2, CXXC5, RND3, KCNJ9, TRIM58, SMTNL1, KC6, LOC100130855, ADAMTS18,
MSC, OASL, ADGRL2, SRL, ST3GAL5, ARG1, GDF9, TSPAN11, HSD17B2, ACSL6, PROCR, PSG2, SFMBT2, SLC13A5, SLC25A48, FAM13C, FAM111B, WNT4, LOC338817, PLTP, RRAGD, OR14A16, ATP8B3, CDC45, TMEM132D,
SHCBP1, DQX1, CD38, BICD1, FNDC5, GJC2, LINGO1, FAM157A, NQO1, BIRC5, SAMD15, TLL1, PDE6A, SMCR5, BFSP1, ARHGEF40, VTRNA1-2, IL15, CST9L, CXCL1, EGFLAM, SGO1, B3GALT2, NANOS2, NUPR1,
CENPU, SLC10A4, VGF, GSC2, ZNF423, FAM162B, FRRS1, NKX2-1, ARRDC4, ADAM29, EPS8, TNFSF4, H3C15, ARRDC5, LOC100129550, TMEM140, PSMC3IP, BNC2, SNORD116-11, DDR2, RNF186, ARHGEF5, HSD17B14, EHHADH, EPN3,
ITIH2, TMEM184A, CLEC4GP1, UBQLNL, PLPP4, AK4, GVINP1, STEAP4, KLK14, ALDH5A1, LSAMP, SNORD113-4, SLC16A2, GGT5, RSPH4A, LINC02915, SLC27A2, STEAP1, COL4A6, ITPR2, ADAM9, OR13C3, BEX2, PLEKHH2, SLC26A4,
NPY6RP, MSMP, DEPDC1, KRT23, LINC01590, RAD54L, LDLRAD2, GRTP1, OTOF, KRT16P2, TMEM35A, COL3A1, CCNO, H1-5, SH2D3A, DNAH5, NPR1, MYB, HDAC9, CKAP2L, ACKR3, LOC730755, ZCWPW2, E2F8, CBLN4,
FOXM1, CPLX1, TRIQK, SELP, AK5, SNORD18A, TEKTL1, FGD2, LOXL4, TRIM15, CHSY3, DNALI1, APOBEC3B, HHIPL2, REEP2, GPER1, LOC100190938, ASF1B, NRK, MICAL2, BEND5, QTRT2, DHDH, TFF3, FKTN,
GDPD2, ZMAT1, KIAA1614, PABPC4L, DOK6, SLFN13, TEX44, GALNT3, FREM1, KNL1, LCN15, MGP, NSG1, KRTAP9-8, ARHGEF10L, POLQ, RNF150, CCDC110, KIF2C, SULT1C4, DZIP1L, COX8C, PRR5L, EGLN3, TRPM3
